Organism: Homo sapiens
Source: Enrichr library LINCS L1000 Chem Pert
Set type: genes differentially expressed after treatment with a drug or compound
Resource: https://clue.io/

Up-regulated or higher (143):
- ABCG1 (ATP binding cassette subfamily G member 1)
- ACTC1 (actin alpha cardiac muscle 1)
- ACTG2 (actin gamma 2, smooth muscle)
- ACTN1 (actinin alpha 1)
- ADORA2B (adenosine A2b receptor)
- AKAP8L (A-kinase anchoring protein 8 like)
- ANGPT1 (angiopoietin 1)
- APOD (apolipoprotein D)
- ARL4A (ARF like GTPase 4A)
- AURKA (aurora kinase A)
- AXIN1 (axin 1)
- AZGP1 (alpha-2-glycoprotein 1, zinc-binding)
- BAG2 (BAG cochaperone 2)
- BIK (BCL2 interacting killer)
- BLNK (B cell linker)
- CAPN2 (calpain 2)
- CASP6 (caspase 6)
- CAV2 (caveolin 2)
- CAVIN1 (caveolae associated protein 1)
- CCL5 (C-C motif chemokine ligand 5)
- CCN1 (cellular communication network factor 1)
- CCN2 (cellular communication network factor 2)
- CD8A (CD8 subunit alpha)
- CDC20 (cell division cycle 20)
- CDKN1A (cyclin dependent kinase inhibitor 1A)
- CENPE (centromere protein E)
- CHRDL1 (chordin like 1)
- CHST15 (carbohydrate sulfotransferase 15)
- CLPX (caseinolytic mitochondrial matrix peptidase chaperone subunit X)
- COCH (cochlin)
- CRISPLD2 (cysteine rich secretory protein LCCL domain containing 2)
- CTSC (cathepsin C)
- CTSW (cathepsin W)
- CXCL8 (C-X-C motif chemokine ligand 8)
- CXCR4 (C-X-C motif chemokine receptor 4)
- CYP3A5 (cytochrome P450 family 3 subfamily A member 5)
- DAXX (death domain associated protein)
- DKK1 (dickkopf Wnt signaling pathway inhibitor 1)
- DLK1 (delta like non-canonical Notch ligand 1)
- DUSP1 (dual specificity phosphatase 1)
- EPCAM (epithelial cell adhesion molecule)
- EPHA2 (EPH receptor A2)
- FGF13 (fibroblast growth factor 13)
- FOSL1 (FOS like 1, AP-1 transcription factor subunit)
- FSCN1 (fascin actin-bundling protein 1)
- GADD45A (growth arrest and DNA damage inducible alpha)
- GAL (galanin and GMAP prepropeptide)
- GATA6 (GATA binding protein 6)
- GLIPR1 (GLI pathogenesis related 1)
- GOLGA8A (golgin A8 family member A)
- GPR171 (G protein-coupled receptor 171)
- H1-2 (H1.2 linker histone, cluster member)
- H2AC6 (H2A clustered histone 6)
- H2BC12L (H2B clustered histone 12 like)
- H2BC21 (H2B clustered histone 21)
- H2BC4 (H2B clustered histone 4)
- H2BC7 (H2B clustered histone 7)
- H2BC8 (H2B clustered histone 8)
- H2BC9 (H2B clustered histone 9)
- H3C10 (H3 clustered histone 10)
- HMOX1 (heme oxygenase 1)
- HOMER1 (homer scaffold protein 1)
- HSPA4L (heat shock protein family A (Hsp70) member 4 like)
- HSPB8 (heat shock protein family B (small) member 8)
- IFRD2 (interferon related developmental regulator 2)
- IGFBP1 (insulin like growth factor binding protein 1)
- IGHM (immunoglobulin heavy constant mu)
- IL7R (interleukin 7 receptor)
- JMJD6 (jumonji domain containing 6, arginine demethylase and lysine hydroxylase)
- KIF20A (kinesin family member 20A)
- KLK2 (kallikrein related peptidase 2)
- KRT18 (keratin 18)
- KYNU (kynureninase)
- LDLR (low density lipoprotein receptor)
- LGALS4 (galectin 4)
- LTB (lymphotoxin beta)
- MAGEA12 (MAGE family member A12)
- MAGEA3 (MAGE family member A3)
- MAGEA6 (MAGE family member A6)
- MAN1C1 (mannosidase alpha class 1C member 1)
- MAP3K5 (mitogen-activated protein kinase kinase kinase 5)
- MEIS2 (Meis homeobox 2)
- MT1F (metallothionein 1F)
- MT1G (metallothionein 1G)
- MT1H (metallothionein 1H)
- MT1X (metallothionein 1X)
- MTCL1 (microtubule crosslinking factor 1)
- NELL2 (neural EGFL like 2)
- NMU (neuromedin U)
- NTS (neurotensin)
- ODC1 (ornithine decarboxylase 1)
- PAWR (pro-apoptotic WT1 regulator)
- PCCA (propionyl-CoA carboxylase subunit alpha)
- PCP4 (Purkinje cell protein 4)
- PECR (peroxisomal trans-2-enoyl-CoA reductase)
- PEG3 (paternally expressed 3)
- PHLDA1 (pleckstrin homology like domain family A member 1)
- PLA2G2A (phospholipase A2 group IIA)
- PLCB4 (phospholipase C beta 4)
- PPP1R13B (protein phosphatase 1 regulatory subunit 13B)
- PPP3CA (protein phosphatase 3 catalytic subunit alpha)
- PPT1 (palmitoyl-protein thioesterase 1)
- PRF1 (perforin 1)
- PRKAR2B (protein kinase cAMP-dependent type II regulatory subunit beta)
- PRR7 (proline rich 7, synaptic)
- PTGS1 (prostaglandin-endoperoxide synthase 1)
- RABEP2 (rabaptin, RAB GTPase binding effector protein 2)
- RHOB (ras homolog family member B)
- RND3 (Rho family GTPase 3)
- S100A12 (S100 calcium binding protein A12)
- S100A7 (S100 calcium binding protein A7)
- SDC2 (syndecan 2)
- SDC3 (syndecan 3)
- SEC62 (SEC62 preprotein translocation factor)
- SFN (stratifin)
- SH2D2A (SH2 domain containing 2A)
- SLCO1B3 (solute carrier organic anion transporter family member 1B3)
- SMARCA4 (SWI/SNF related BAF chromatin remodeling complex subunit ATPase 4)
- SMURF2 (SMAD specific E3 ubiquitin protein ligase 2)
- SOX9 (SRY-box transcription factor 9)
- SQSTM1 (sequestosome 1)
- STOM (stomatin)
- TARP (TCR gamma alternate reading frame protein)
- TBC1D4 (TBC1 domain family member 4)
- TBC1D9 (TBC1 domain family member 9)
- TCL1A (TCL1 family AKT coactivator A)
- TDO2 (tryptophan 2,3-dioxygenase)
- TIMP1 (TIMP metallopeptidase inhibitor 1)
- TMC5 (transmembrane channel like 5)
- TMEM158 (transmembrane protein 158)
- TOX3 (TOX high mobility group box family member 3)
- TPD52 (tumor protein D52)
- TPM1 (tropomyosin 1)
- TRAC (T cell receptor alpha constant)
- TSPAN8 (tetraspanin 8)
- TUBB2A (tubulin beta 2A class IIa)
- UPF3A (UPF3A regulator of nonsense mediated mRNA decay)
- USP22 (ubiquitin specific peptidase 22)
- VDAC1 (voltage dependent anion channel 1)
- WFDC1 (WAP four-disulfide core domain 1)
- XK (X-linked Kx blood group antigen, Kell and VPS13A binding protein)
- ZDHHC11 (zDHHC palmitoyltransferase 11)
- ZNF91 (zinc finger protein 91)

Down-regulated or lower (112):
- RNF38 (ring finger protein 38)
- TCF4 (transcription factor 4)
- CD99 (CD99 molecule (Xg blood group))
- HNRNPH2 (heterogeneous nuclear ribonucleoprotein H2)
- OXA1L (OXA1L mitochondrial inner membrane insertase)
- DTL (denticleless E3 ubiquitin protein ligase adapter)
- HES1 (hes family bHLH transcription factor 1)
- SLC35A5 (solute carrier family 35 member A5)
- TMEM243 (transmembrane protein 243)
- ACTR2 (actin related protein 2)
- ZWINT (ZW10 interacting kinetochore protein)
- SPARC (secreted protein acidic and cysteine rich)
- PLAT (plasminogen activator, tissue type)
- THBS2 (thrombospondin 2)
- UBE2A (ubiquitin conjugating enzyme E2 A)
- KRT7 (keratin 7)
- MDK (midkine)
- TMED10 (transmembrane p24 trafficking protein 10)
- C3 (complement C3)
- BTG3 (BTG anti-proliferation factor 3)
- NONO (non-POU domain containing octamer binding)
- TNIP1 (TNFAIP3 interacting protein 1)
- CAPN3 (calpain 3)
- PMEL (premelanosome protein)
- LGALS3BP (galectin 3 binding protein)
- ARMCX2 (armadillo repeat containing X-linked 2)
- OLFML2A (olfactomedin like 2A)
- GATM (glycine amidinotransferase)
- MELK (maternal embryonic leucine zipper kinase)
- SLC9A6 (solute carrier family 9 member A6)
- FIS1 (fission, mitochondrial 1)
- NET1 (neuroepithelial cell transforming 1)
- ADH5 (alcohol dehydrogenase 5 (class III), chi polypeptide)
- HAPLN1 (hyaluronan and proteoglycan link protein 1)
- SOX4 (SRY-box transcription factor 4)
- SEPTIN2 (septin 2)
- LOC100505650
- CDK1 (cyclin dependent kinase 1)
- FBXO7 (F-box protein 7)
- ARMCX3 (armadillo repeat containing X-linked 3)
- CD200 (CD200 molecule)
- ITM2A (integral membrane protein 2A)
- EAPP (E2F associated phosphoprotein)
- MTHFD2 (methylenetetrahydrofolate dehydrogenase (NADP+ dependent) 2, methenyltetrahydrofolate cyclohydrolase)
- YKT6 (YKT6 vesicular SNARE protein)
- HILPDA (hypoxia inducible lipid droplet associated)
- INHBA (inhibin subunit beta A)
- GNPDA1 (glucosamine-6-phosphate deaminase 1)
- DNAJB9 (DnaJ heat shock protein family (Hsp40) member B9)
- TTC28 (tetratricopeptide repeat domain 28)
- EMP1 (epithelial membrane protein 1)
- FANCI (FA complementation group I)
- DNAJB1 (DnaJ heat shock protein family (Hsp40) member B1)
- TSPAN6 (tetraspanin 6)
- MFAP5 (microfibril associated protein 5)
- CDCA4 (cell division cycle associated 4)
- BEX4 (brain expressed X-linked 4)
- IL2RG (interleukin 2 receptor subunit gamma)
- MAGED1 (MAGE family member D1)
- RRM2 (ribonucleotide reductase regulatory subunit M2)
- LAMP2 (lysosome associated membrane protein 2)
- BNIP3 (BCL2 interacting protein 3)
- CGRRF1 (cell growth regulator with ring finger domain 1)
- CRTAP (cartilage associated protein)
- GINS1 (GINS complex subunit 1)
- FOLR1 (folate receptor alpha)
- GATA3 (GATA binding protein 3)
- HADH (hydroxyacyl-CoA dehydrogenase)
- CCNE2 (cyclin E2)
- CDH2 (cadherin 2)
- ERGIC3 (ERGIC and golgi 3)
- PACSIN3 (protein kinase C and casein kinase substrate in neurons 3)
- MAPT (microtubule associated protein tau)
- NRN1 (neuritin 1)
- NUSAP1 (nucleolar and spindle associated protein 1)
- MUC16 (mucin 16, cell surface associated)
- UBE2C (ubiquitin conjugating enzyme E2 C)
- VLDLR (very low density lipoprotein receptor)
- TOP2A (DNA topoisomerase II alpha)
- ARMCX1 (armadillo repeat containing X-linked 1)
- TIMP3 (TIMP metallopeptidase inhibitor 3)
- DACT1 (dishevelled binding antagonist of beta catenin 1)
- CDKN2C (cyclin dependent kinase inhibitor 2C)
- TMSB15B (thymosin beta 15B)
- RARA (retinoic acid receptor alpha)
- RNASE4 (ribonuclease A family member 4)
- IFIT1 (interferon induced protein with tetratricopeptide repeats 1)
- H2AX (H2A.X variant histone)
- G3BP1 (G3BP stress granule assembly factor 1)
- CDH13 (cadherin 13)
- SPTSSA (serine palmitoyltransferase small subunit A)
- DEPTOR (DEP domain containing MTOR interacting protein)
- ADD3 (adducin 3)
- AKR1C3 (aldo-keto reductase family 1 member C3)
- MXRA5 (matrix remodeling associated 5)
- WFDC2 (WAP four-disulfide core domain 2)
- CDK2 (cyclin dependent kinase 2)
- CHEK2 (checkpoint kinase 2)
- SFRP4 (secreted frizzled related protein 4)
- TFPI2 (tissue factor pathway inhibitor 2)
- PIGN (phosphatidylinositol glycan anchor biosynthesis class N)
- AHR (aryl hydrocarbon receptor)
- CLTA (clathrin light chain A)
- NR1H2 (nuclear receptor subfamily 1 group H member 2)
- CCNF (cyclin F)
- MBP (myelin basic protein)
- UCP2 (uncoupling protein 2)
- CADM1 (cell adhesion molecule 1)
- MYO1D (myosin ID)
- GLS (glutaminase)
- CTSK (cathepsin K)
- MCTS1 (MCTS1 re-initiation and release factor)

Gene list: LJP009 MCF7 24H-ON-01910-0.37
